Gene list: GPR112 knockdown 96h A549
Species: Homo sapiens
Database: Enrichr library L1000 Kinase and GPCR Perturbations
Set type: genes differentially expressed after knockdown, knockout, mutation or overexpression of the named gene
Resource: https://clue.io/

Up-regulated or higher (300):
ABCC9, ACTN3, ADAM18, ADAMTS20, ADARB2, ADCY2, ADRA2C, ALDOC, ALMS1, ALOX15, ANKRD34C, ANKRD36BP2, ANXA10, APBB1IP, ARMC8, ASB4, BCO1, BLZF1, BTC, BTF3, BZW2, C1orf50, C1orf54, C3orf36, C5AR2,
CA5B, CAB39L, CABP1, CACNA1C, CACNA1E, CAMTA2, CARD9, CDADC1, CDKL1, CDV3, CEBPE, CENPO, CEP152, CFAP44, CHAT, CLOCK, CLTCL1, CNGB3, CNKSR2, CNOT4, COPE, COPS5, CPSF1, CRELD1, CRYBB1,
CSN2, CSNK1D, CTNNB1, DIAPH2-AS1, DKFZP547G183, DLEC1, DMPK, DNAI1, DOC2A, DOK5, DRD1, DRD4, DUX4L8, DVL3, DYNC2I1, EDN2, EIF5B, EML2, ERC2-IT1, ETV2, ETV3, ETV6, FCAR, FGF22, FLJ11292,
FOLR3, FOXB1, FOXK2, FOXP3, FRMPD4, FTO, GABRA6, GABRG2, GALR1, GAPDH, GCNT4, GFI1, GFRA1, GH2, GLP1R, GNAO1, GOLGA6A, GOLGA8G, GPR162, GPR32, GPR6, GPR85, GPX5, GRIA3, GSTM2,
GUCA1A, H1-5, H2AC15, H2BC3, H3C6, H4C13, HDC, HEXA-AS1, HGS, HIC2, HK1, HOXA11, HOXA6, HOXB8, HP, HRH4, HTR7, HTR7P1, HYAL4, HYI, IDUA, IFRD1, IFT70A, IGF2-AS, IL15RA,
INTS1, KCNH1, KDM8, KIAA0319, KIAA0930, KIF24, KLF17P1, KRT12, KRTAP1-1, LAMA1, LARP7, LCOR, LIM2, LIMD2, LINC00342, LOC100130331, LOC100294145, LOC254896, LOC92249, LPAR4, LRP12, LRRC19, LUZP1, MAD1L1, MAG,
MAGEC1, MAGIX, MAML3, MAP1A, MAP1S, MAPK8IP3, MAPRE3, MATN1, MGC12488, MOGAT2, MRPL41, MSI1, MTRF1L, MYF5, MYH1, MYO15A, NALF2, NAP1L2, NCKAP1, NDUFAF7, NME8, NPY4R, NRSN2, NSUN7, OMG,
OR2B2, OR2H2, OR3A1, OR7C1, OSBPL2, P2RY4, PCDH11X, PCDH11Y, PDE12, PDE6A, PEX16, PEX5L, PHKG2, PLAAT2, PLIN2, PLXNB1, PNLIPRP2, PNMT, PNO1, POLH, PPIAL4A, PPY2P, PRMT8, PRR3, PRUNE2,
PRY, PSG3, PSG6, PURG, QTGAL, RAB11B, RAB33A, RBM12B-AS1, RECQL5, REN, RFPL1S, RGS5, RIBC2, RIOK3, RNASE1, RNF115, RNF170, RPA4, RPE, RPL3, RPL7, RPS2P45, RPS6, RPS6KA6, RSF1,
RTL10, RUNX2, RYR3, S1PR5, SAGE1, SAP30BP, SEC14L4, SEPTIN4, SH3BGR, SIGLEC8, SIRT5, SLC13A1, SLC25A30, SLC2A4, SLC52A1, SLC6A9, SNAI1, SOX1, SPAG11A, SPAG8, SPICE1, SPSB3, SSUH2, ST3GAL1, SYN3,
SYNM, SZT2, TAF7, TAS2R14, TBC1D29P, TBX1, TBX6, TGFB2, THBS3, THOC5, TMEM161A, TMEM177, TNP2, TPI1, TPM4, TRIM48, TRPC7, TSHZ2, TTLL1, TTLL5, TXNIP, UBQLN4, UNC13A, UROD, USB1,
VHL, VN1R1, VPS50, VSX1, WDR7, WDR73, WIPI1, WNT2B, WRNIP1, WSCD2, YIPF4, ZBED4, ZFHX2, ZNF124, ZNF155, ZNF214, ZNF221, ZNF287, ZNF362, ZNF471, ZNF493, ZNF500, ZNF768, ZSCAN2, ZXDB

Down-regulated or lower (300):
AASS, ABI2, ACOX3, ACRV1, ACSF2, ACTL7B, AFG2B, ALKBH1, ALKBH4, ANAPC2, ANKMY1, ANTXR1, AP5M1, APTX, ARF6, ASF1B, ASTE1, ATF6B, ATG13, ATP1A3, AUNIP, AURKAIP1, AURKC, B3GNT1, BAD,
BBS1, BBS7, BIRC5, BNIP1, BRD1, BTK, C1orf159, CAAP1, CACNG1, CADM4, CAPZB, CASP6, CAT, CCR10, CCSER2, CDC25A, CDC25C, CDC37L1, CDCA8, CDCP1, CDK5RAP2, CELSR3, CENPS, CEP192, CFAP70,
CHAF1B, CHMP5, CIAPIN1, CIC, CIZ1, CLDN16, CLSTN1, CNNM3, CNTLN, COL7A1, COX8A, CRYBB3, CST8, CTDP1, CYP20A1, CYP3A43, CYREN, CYTH1, DCAF11, DCAF15, DDX28, DHRS12, DHX58, DNAJC16, DNAJC9,
DNASE1L1, DNM2, DPF2, DUS1L, EAF2, EBP, EFCAB6, EFS, ELAVL2, ELF3, ELK4, ENG, ERBB3, ESRP2, EVC, EZH1, F12, FAM168A, FAM66D, FANCC, FEN1, FLOT2, FZD7, FZD8, G6PD,
GDF15, GHR, GINS3, GLRX3, GMEB1, GNAS, GPATCH8, GPD2, GPN3, GPR20, GRAMD4, GRTP1, GSTCD, GTF3C4, H2AC14, HMCES, HMGA1, HRC, IBA57, IKZF4, IL16, INAVA, INTS14, ITSN2, KANK2,
KARS1, KCNAB3, KDM4D, KIAA0319L, KIF18A, KIFC1, KLHL28, KMT5A, KYAT1, LANCL2, LDB2, LEF1, LENEP, LEPROTL1, LFNG, LMO1, LOC390940, LOC730227, MAP2K6, MAP4K2, MARCKSL1, MARS1, MBOAT7, MDH2, MECR,
MEX3D, MGMT, MKS1, MOB4, MOSPD3, MTG1, MTHFD1, MTMR12, MTMR3, MTMR9, N4BP2L2-IT2, NAAA, NAE1, NAP1L4, NBR1, NCKAP1L, NDN, NDUFA2, NDUFS1, NET1, NFX1, NIPBL, NIPSNAP1, NLGN3, NOC2L,
NOC4L, NOL9, NOX5, NPTXR, NT5DC2, NUDT13, NUP107, OAS3, OGFOD2, OR12D2, OR7A17, OXT, PACS2, PARP4, PBLD, PCBP3, PCF11, PCYOX1, PFKM, PIMREG, PITX2, PKD2L1, PKP3, PLCG1, PLK4,
POGLUT1, POM121, POT1, PPP2R2D, PRC1, PRKD2, PSMA6, PSMB6, PSMB7, PSMC1, PSMC3IP, R3HDM1, RAB3B, RABGGTA, RAC3, RBM4B, RERE, RFC5, ROS1, RPL24, RPL28, RPL7A, RRM1, SAMM50, SAP30L,
SASH3, SCARA3, SCN7A, SCNN1G, SEMA4C, SH3BP1, SLC11A2, SLC24A1, SLC31A1, SLC35E3, SLC37A4, SLC68A1, SLC6A16, SLC9A7, SMAD4, SMG6, SMYD5, SNX4, SOX17, SPA17, SPAG5, SPAST, SPIB, STAT2, STEAP1,
STEEP1, STK16, STK17B, STOML2, STRA6, STRN, SUPT20H, SUZ12, SYNGR4, TACC1, TAF6L, TBC1D13, TCL1A, TEFM, TELO2, TEX261, TGFBRAP1, THAP10, TIMCC, TINF2, TMEM109, TMEM185B, TRAIP, TRAP1, TRDMT1,
TRIM14, TRIM25, TROAP, TUBG1, TWF1, TWF2, TYMS, UBOX5, UBQLN3, UCN, UNC13B, UQCRFS1, URI1, WDR18, WDR45B, WFS1, XAF1, ZBTB14, ZDHHC6, ZNF142, ZNF428, ZNF787, ZNF813, ZPR1, ZWINT
